Organism: Homo sapiens
Source: Enrichr library L1000 Kinase and GPCR Perturbations
Set type: genes differentially expressed after knockdown, knockout, mutation or overexpression of the named gene
Resource: https://clue.io/

Up-regulated or higher (300):
ABL2, ACR, ADAMTS20, ADAMTS6, ADGB, AFDN-DT, AFF3, AGFG2, AKIRIN2-AS1, ALDOA, AMELY, ANGPT4, ANKMY1, AP2A2, APBB2, ARSB, ART1, ASIC2, ASIC4, ATP6V0B, ATXN3L, B3GALT1, B3GAT3, BET1L, C2CD2L,
CACNG5, CALM2, CARD9, CBX8, CCDC144A, CCDC33, CCDC40, CCDC57, CCT8L2, CD22, CDH9, CDKN2A-AS1, CDY1, CFAP410, CFAP43, CFAP68, CFAP74, CHKA, CHRNA10, CHRNA6, CHRNB3, CLXN, CNR1, CORO7, CRCP,
CRYBB2P1, CRYGB, CSF1, CTAGE11P, CYLC1, DIAPH2-AS1, DLG1, DLGAP4, DLX6, DNAI2, DOCK9, DPF1, DRD1, DYM, EEF1G, EGF, ELOA2, EMILIN2, EMX1, EPB41L5, ETV3, EXOC6B, EXOC7, F2RL2, FAM182B,
FBXO4, FBXW10B, FLJ11710, FLJ13224, FLJ20712, FN3K, FOXC2, FOXL1, FOXN2, FSCN2, GAGE1, GALR1, GALR2, GCKR, GCNT4, GID4, GML, GNRH1, GOLGA8G, GPATCH2L, GPR173, GPR85, GRIK3, GRIP1, GTPBP1,
H2AC18, H3C11, HLA-DRB4, HNF1A, HNF4A, HPSE2, HRH3, HRH4, HS6ST1, HTR1D, HTR2C, HTR6, IFNW1, IL10, IL1RAPL1, IL5, IL9R, IMPG1, INE1, INSL5, INSL6, KCNMB3, KCNV2, KIAA1654, KIR3DX1,
KISS1, KLF17P1, KLK14, KRT32, KRT35, KRT37, KRTAP1-3, KRTAP2-4, KRTAP4-7, KRTAP5-9, KRTAP9-9, LGALS13, LILRP2, LINC00588, LINC01558, LINC02249, LOC100287483, LOC100507164, LOC145678, LOC257152, LOC441204, LPAL2, LPAR4, LRCH1, LRRC3,
LRRC8E, LY6G6E, MAGEB4, MAP2K7, MGC13053, MGC2889, MIP, MIR622, MORC1, MRTFA, MSI1, MT1X, MUSK, MVB12B, MYF5, MYO3A, MYO5A, NCOA2, NDUFAF5, NEU2, NFE2L2, NGF, NIPAL3, NPHP1, NPY4R,
NR5A1, NSUN7, NUDT13, NUDT7, NYX, OBP2A, OLAH, OPRD1, OPRM1, OR10C1, OR10H2, OR11A1, OR2F2, OR7E19P, OR7E24, OSBPL7, OSER1, OTOF, PACS1, PAK2, PARD3, PAX3, PBRM1, PCDH11X, PCDHB6,
PCDHGA1, PCDHGC3, PDE6C, PDGFB, PDPK1, PEX5, PIN1P1, PKD1L1-AS1, PKNOX1, PLAAT2, POFUT2, PPEF2, PPIL6, PPP4R4, PRDM4, PRDM8, PRO2012, PSG1, PSG4, PTH, PTK2, PVR, RAB11B, RARA, RFX3,
RGS12, RGS14, RIMS2, RNF7, RPL29, RPL36A, RPS15A, RPS19, RPS20, RPS2P45, RPSA, RS1, S100G, SAG, SCN10A, SCN11A, SCNN1D, SEMA7A, SIGLEC8, SIK2, SIPA1L3, SLC24A2, SLC28A3, SLC30A10, SLC4A5,
SLCO5A1, SMG7-AS1, SNTG2, SOX30, SP3P, SPAM1, SPATA1, SPIN2A, SSTR1, SSX7, STAMBPL1, SYCE1L, TAOK2, TAS2R3, TAS2R8, TCP10L, TEKT2, TEX41, TFDP2, THAP9, TIMP1, TIMP2, TMEM212, TNN, TNP2,
TRGV5, TRMT44, TRMT9B, TRPC5, TRPM6, TRPV5, TSKS, TTC12, TTC21B, TTC9, TUBA1C, TUBB7P, TULP1, UBR2, UBTD1, VENTXP1, VPS50, WNT3, WSCD2, ZNF221, ZNF3, ZNF639, ZNF778, ZNF80, ZPR1P1

Down-regulated or lower (300):
RPS15, BGN, NPPC, PELP1, ESS2, RBPJL, RNPEPL1, AGMAT, NPY6RP, EMSY, HAUS5, HEYL, HUWE1, CDC25B, SYP, SMIM2, QTGAL, SRP9, ZNF324B, E2F4, KLRD1, ADPRH, HLA-F-AS1, CETN1, RERE,
PAX1, CRYGC, TACR2, SMAD9, ZNF154, LOC100294145, CLEC1A, CPLX2, MCPH1, NPY2R, ABCF1, EPB41L2, CREG1, RPS12, RXRB, PPIA, BTN2A3P, RNPS1, TACR3, KRT19P2, HROB, RPS13, EFR3B, ASMT, RAB30,
FKRP, C22orf46P, PPARA, CIB2, CDK3, DENND4B, RING1, ATP6V0A2, SCAND2P, BTNL2, GMEB1, SNX29, PEX16, SPTBN4, EPS15L1, SLC35E1, EXTL1, ZNF355P, AGRP, LINC00574, PRKACA, COX10, LOC100131510, GNRHR, FGF6,
ZNF484, NTN3, SSTR4, INTS15, DHPS, PCDHB1, IFT38, CAPN11, KCNH2, FANCG, RAD51, GJD2, SMAD6, SLC22A14, NUBP2, CASR, PPM1G, FCN2, MLL4, MAU2, TNPO2, POLQ, IL21, PMCH, NCKIPSD,
BNIP1, CRYBA4, ZFR2, DLGAP1, PDK3, TUBA3C, FMO6P, HSD17B10, IKZF2, KDM4D, ASF1B, ZFP69B, MYBPC3, S1PR2, HNRNPC, TBX6, MRPS18C, TRAIP, ROCK1, CD84, KIAA0408, SUV39H1, ADCYAP1R1, SARS2, KALRN,
GRK2, MLXIP, DELEC1, RPL3, GALR3, MTNR1B, FAM224A, B4GALT7, VARS1, APBA3, ERAL1, DNM1L, TRPC7, SNRNP200, ULBP1, PRAMEF11, GSTT4, ATP2B3, WNT2B, SLC34A1, FEV, MDC1, RIF1, PTPRN, SLC19A1,
TJP1, VIPR2, NCAM1, EPOR, TAS2R4, SZT2, ATF7IP, FGF23, FAM234B, EIF5B, PIK3R4, RPL27, LLGL1, NOL10, CHRNB4, CCL7, GLI2, IL36R, PLA2G5, ASCL2, LOC284244, OR12D2, NOX3, SKAP1, AHI1,
SHOX, NAT2, PIAS4, KIAA0319, DLGAP2, PSPN, NCR3, TAPT1, HCN4, KIR3DL1, ICAM5, CAMK2A, RRN3P1, NUP188, GRIN2B, CRHR1, PDE7B, OR2S2, SETD4, ZNF507, UBE2D4, KCNAB3, RECQL4, TNR, HSPA12A,
KCND3, EPM2A, GCDH, ZNF93, PLSCR2, IDH1, GPR50, CCHCR1, PBX2, AAAS, ELAC1, ZNF460, MED25, TSPY1, PKNOX2, UNC45A, GFI1B, ZSCAN12, KIR2DL2, MPP2, LENEP, ZNF471, TRAV8-3, IGHG1, UNC13A,
HTR1A, PLA2G12A, MTAP, TROAP, CHRNE, SHBG, PTTG2, REG1CP, IGSF9B, CXCR1, POM121, SYT13, PROP1, RPS17, INSRR, IFT74, KCNH1, HCG4, ASH1L, FAM174C, ADAMTSL2, PLA2G2F, TBXA2R, ZNF79, DGCR5,
KCNC4, KIR3DS1, HCFC1, TNFSF12, PPIL2, PRAMEF10, EEF1D, THRB, CHAT, NUP214, ZBTB7A, PDX1, TOR1AIP1, CCIN, WDR4, C3orf36, PAX4, ZNF253, HOXC5, RORB, TAF1, CHRND, HTR2A, DEF6, CST8,
EWSR1, YY1, DNAJC16, CASP10, TAF6L, GABRD, TIMELESS, CTDSP1, GRIA4, MCF2, BPNT1, GPR75, OPN1SW, RPS24, DNAH2, GRIN2C, LOC100506571, DOC2B, GFRA3, ANKRD34C, SEC23IP, XIST, GNL1, RAN, ACOT11

Set: TBXA2R knockdown 96h PC3
